Set: Carbon Tetrachloride-1175 mg/kg in Corn Oil-Rat-Liver-3d
Species: Rattus norvegicus
Database: Enrichr library DrugMatrix
Set type: genes differentially expressed in rat or human cells and tissues after a compound
Resource: https://ntp.niehs.nih.gov/drugmatrix/

Up-regulated or higher (345):
Abcb11, Acaa1b, Acaa2, Acadl, Acadm, Acads, Acadvl, Acta2, Adhfe1, Adi1, Adora1, Adtrp, Auh, Aif1, Akr1a1, Akr7a3, Alad, Amfr, Anapc11, Apoa1, Apoe, Armcx3, Asgr1, Asgr2, Atp5f1a,
Atp5f1c, Atp5f1d, Atp5mc1, Atp5mf, Atp5pb, Atp5po, Atp6v0b, Atp6v1c1, Atp6v1f, Babam2, Bex3, Bola1, Bsg, C3, Canx, Cavin3, Cbs, Ccdc47, Cd74, Ceacam9, Cela1, Chchd3, Chmp5, Chordc1, Chpt1,
Churc1, Cib1, Clta, Cops9, Cox7a2l, Cox7b, Cpn1, Cpq, Cr1l, Creld2, Cstb, Cth, Ctsl, Cxcl9, Cyb5a, Cycs, Cyp17a1, Cyp1a1, Cyp2c22, Cyp2c6, Cyp3a18, Cyp4f6, Dctpp1, Dcxr, Decr1,
Depp1, Dnajc15, Uox, Dnmt1, Dnpep, Dpagt1, Eef1b2, Eef1g, Ehhadh, Eif2s1, Eif3h, Emc3, Ephx1, Erp29, Etfb, Exosc4, Fabp1, Fabp7, Fads2, Fahd2a, Fam162a, Fasn, Fbxw5, Fcgrt, Fcna,
Fetub, Fkbp11, Gabarap, Gadd45gip1, Gamt, Gars1, Gch1, Gk, Glrx3, Glyatl2, Gpnmb, Grpel1, Gsta2, Gsta3, Gstt3, Guk1, Haao, Hadh, Hexa, Hikeshi, Hmg20b, Hmgb1, Hmgn1, Hp, Hprt1,
Hsd17b10, Hspa8, Hspb8, Hspe1, Hypk, Icam1, Ifngr1, Igfbp2, Irak1, Isyna1, Itih3, Itih4, Itpa, Kcna2, Kdelr2, Lage3, Lamtor2, Lamtor4, Ldha, Ldhal1, Lipc, LOC120101643, Lypla1, Manba, Manf,
Mat1a, Mbl1, Mdh2, Mgmt, Mgst1, Micos10, Mif, Mlycd, Mogs, Mpc1, Mpnd, Mrpl17, Mrpl21, Mrpl27, Mrpl28, Mrpl41, Mrpl53, Mrps11, Mrps12, Mrps16, Mrps33, Mrps35, Mtx2, Myd88, Ndufa3,
Ndufa5, Ndufaf8, Ndufb5, Ndufb7, Ndufb8, Ndufs2, Ndufs6, Ndufv2, Nedd8, Ninj1, Nit1, Nme2, Notch2, Nrep, Nsun2, Nupr1, Orm1, Os9, Osbpl9, Pacc1, Park7, Pdcd2, Pdia3, Pdia5, Pdlim1,
Pebp1, Pemt, Pfdn1, Pfdn5, Pgcka1, Plau, Pmpca, Pmvk, Pold4, Prdx1, Prdx4, Prph, Psma2, Psma5, Psma6, Psmb10, Psmb3, Psmb4, Psmb7, Psmc1, Psmc2, Psmc4, Psmd13, Psmd6, Psme1,
Psme2, Pxmp2, Pyroxd2, Rab11a, Rab29, Rab5if, Rack1, Ran, Rbbp7, Rbis, Rbm8a, Rbp1, Rdh10, RGD1561181, RGD1564906, RGD1565157, Rida, Rnaset2, Rnf10, Rnf7, Rpl10, Rpl10a, Rpl21, Rpl23, Rpl32,
Rpl35a, Rpl39, Rpl6, Rps10, Rps11, Rps15, Rps19, Rps20, Rps5, Rps6, Rps7-ps20, Rps8, Rpsa, Rrp7a, RT1-Da, Samm50, Sdcbp, Sdf2l1, Sdf4, Sdhb, Sec11c, Selenow, Serp1, Serpina10, Shmt2,
Slc22a1, Slc22a7, Slc25a20, Slc25a33, Snrnp25, Snrpb, Snrpel1, Sod1, Sod2, Sparc, Spp2, Sqor, Srsf11, Ssr2, Ssr3, St3gal6, Stard10, Stbd1, Stmn1, Sub1, Sult1a1, Sult1e1, Sult2a1, Swi5, Tacr1,
Tbca, Timm13, Timm21, Timm23, Timm8a1, Tln2, Tm9sf2, Tmed2, Tmed9, Tmem147, Tmem14c, Tmem150a, Tmem205, Tmem248, Tmem256, Tmem97, Tprg1l, Tpt1, Tram1, Trappc6a, Trir, Tsku, Tspan31, Tst, Ttn,
Tuba1b, Tubb4b, Txn1, Txndc15, Tyrobp, Ubl4a, Ugdh, Upb1, Uqcc2, Uqcrh, Urod, Use1, Usp14, Vdac2, Vdac3, Vmp1, Vps29, Vrk3, Yipf1, Ywhah

Down-regulated or lower (255):
Abca8a, Abcc2, Abi1, Acly, Acox2, Acsl1, Acsl4, Adh1c, Adipor2, Adora3, Agxt2, Ahcy, Akr1c14, Akr1d1, Alb, Alcam, Aldh3a2, Ang, Anp32a, Apcs, Apoa2, Apoa5, Apoc1, Arhgef7, Atp2b1,
Atp5mc2, Atp5mc3, Baat, Banf1, Btg2, C4bpa, C9, Ca3, Capn15, Ccdc80, Cdc42, Cdc50a, Cdip1, Cdo1, Ces1c, Chst10, Cideb, Cisd1, Clp1, Clpx, Clu, Cnot8, Comt, Copz1, Cp,
Cpb2, Cpd, Cpne3, Crat, Crb3, Creg1, Crot, Csad, Ctsc, Cxcl12, Cxxc5, Cyp1a2, Cyp2a2, Cyp2c11, Cyp2e1, Cyp51, Dapk1, Ddc, Ddx24, Ddx6, Dgat2, Dhtkd1, Dlc1, Dmgdh, Dpyd,
Dpys, Ebp, Eci3, Eef2, Egfr, Eif3a, Eif5, Ethe1, F5, Faap24, Fads1, Fmo1, Fmo3, Fmo5, Fndc3b, Fos, Ftcd, Fth1, G0s2, G6pc1, Galnt2, Gbe1, Gc, Gda, Ghdc,
Gjb1, Gldc, Glod5, Glul, Gnmt, Gnpnat1, Gstm1, Gucy1b2, Hacl1, Hal, Hao2, Helz2, Hmga2, Hnrnpm, Hrg, Hsd17b6, HSD3B, Hspa5, Ibsp, Icam2, Ier2, Inhbe, Insig2, Irf2bpl, Ivns1abp,
Jpt2, Jun, Klf6, Klf9, Pnp, Klkb1, Lamp2, Lman1, LOC685548, Lrp1, Lrp6, Mag, Magt1, Maob, Map3k12, Med1, Mgat3, Mmp2, Mrps5, Msl2, Msmo1, Mst1, Mtarc2, Ndufb10, Nf1,
Nfe2l2, Nfib, Nlgn2, Nptxr, Nr0b2, Nr1h4, Nsdhl, Nsmaf, Nt5e, Ntmt1, Osgin1, Otc, P4hb, Pabir1, Pah, Papss2, Pcmtd2, Pcsk7, Pdk4, Pdlim5, Pecr, Pgam1, Pgap2, Pgap6, Pgk1,
Phb2, Pigr, Pklr, Plg, Plk2, Plpp3, Pon1, Popdc2, Ppp1r3c, Ppp2r1b, Ppp3ca, Ppp4r3a, Prodh2, Psmd2, Rad23b, Rarres2, Rdh7, RGD1565889, Rnase4, Rnf103, Rnf19a, Rps17, Rps3a, Sat2, Sc5d,
Scn4a, Secisbp2l, Selenbp1, Selenoi, Selenop, Serpina3c, Serpina3m, Serpind1, Serping1, Serpini2, Sert1, Sft2d2, Sgta, Slc10a1, Slc22a18, Slc25a25, Slc25a30, Slc27a2, Slc2a2, Slc38a4, Slco1a1, Smpd1, Spcs3, Sptbn1, Srd5a1,
Stac3, Stat3, Stt3b, SULT1C1, Sumo3, Sypl1, Tcp1, Tent2, Thada, Thnsl2, Tmed7, Tmem176a, Tob2, Tpcn1, Trib1, Tspan12, Ube2b, Ugt2b15, Unc5a, Unc93b1, Uqcrc2, Uso1, Vegfa, Wbp1l, Zbtb7a,
Zfhx4, Zfp36, Zfp36l1, Zfp513, Znrf1
